Gene list: fenoprofen-4736
Species: Homo sapiens
Database: Harmonizome dataset CMAP Signatures of Differentially Expressed Genes for Small Molecules
Set type: small molecule perturbation
Association: gene-small molecule associations by differential expression of gene following small molecule perturbation
Measurement: gene expression by microarray

Increased expression (95):
- ERC2-IT1 (ERC2 intronic transcript 1)
- KCNJ5 (potassium inwardly rectifying channel subfamily J member 5)
- APOBEC3C (apolipoprotein B mRNA editing enzyme catalytic subunit 3C)
- ELOA2 (elongin A2)
- OCA2 (OCA2 melanosomal transmembrane protein)
- MAPK7 (mitogen-activated protein kinase 7)
- SPACA9 (sperm acrosome associated 9)
- SSX1 (SSX family member 1)
- RAB40A (RAB40A, member RAS oncogene family)
- CYLC1 (cylicin 1)
- FSCN1 (fascin actin-bundling protein 1)
- GPR68 (G protein-coupled receptor 68)
- ITGA8 (integrin subunit alpha 8)
- ZFP36L1 (ZFP36 like 1 zinc finger CCCH-type)
- TCF12 (transcription factor 12)
- SYNPO (synaptopodin)
- CD6 (CD6 molecule)
- LAT2 (linker for activation of T cells family member 2)
- IFNA1 (interferon alpha 1)
- CCDC134 (coiled-coil domain containing 134)
- ICAM1 (intercellular adhesion molecule 1)
- TMT1A (thiol methyltransferase 1A)
- NCF4 (neutrophil cytosolic factor 4)
- RASGRP2 (RAS guanyl releasing protein 2)
- FBXO21 (F-box protein 21)
- MR1 (major histocompatibility complex, class I-related)
- CPN2 (carboxypeptidase N subunit 2)
- PTPRM (protein tyrosine phosphatase receptor type M)
- BRINP2 (BMP/retinoic acid inducible neural specific 2)
- THOC5 (THO complex subunit 5)
- SIRPA (signal regulatory protein alpha)
- INSR (insulin receptor)
- FAM186A (family with sequence similarity 186 member A)
- LPAR4 (lysophosphatidic acid receptor 4)
- BTF3P11 (basic transcription factor 3 pseudogene 11)
- FBXO2 (F-box protein 2)
- LEFTY1 (left-right determination factor 1)
- NFATC1 (nuclear factor of activated T cells 1)
- COL1A1 (collagen type I alpha 1 chain)
- PTGS1 (prostaglandin-endoperoxide synthase 1)
- COL8A1 (collagen type VIII alpha 1 chain)
- ID4 (inhibitor of DNA binding 4)
- GRM8 (glutamate metabotropic receptor 8)
- XYLB (xylulokinase)
- PADI4 (peptidyl arginine deiminase 4)
- DTX2 (deltex E3 ubiquitin ligase 2)
- TMPRSS4 (transmembrane serine protease 4)
- GFI1 (growth factor independent 1 transcriptional repressor)
- KLF9 (KLF transcription factor 9)
- RGS12 (regulator of G protein signaling 12)
- ASIC1 (acid sensing ion channel subunit 1)
- OAS1 (2'-5'-oligoadenylate synthetase 1)
- SERHL2 (serine hydrolase like 2)
- GPR3 (G protein-coupled receptor 3)
- SRPK3 (SRSF protein kinase 3)
- SPTLC3 (serine palmitoyltransferase long chain base subunit 3)
- UGT2B17 (UDP glucuronosyltransferase family 2 member B17)
- TSC22D4 (TSC22 domain family member 4)
- GJA4 (gap junction protein alpha 4)
- NAALAD2 (N-acetylated alpha-linked acidic dipeptidase 2)
- LOC440895 (two pore channel 3 pseudogene)
- MAB21L1 (mab-21 like 1)
- BTN3A3 (butyrophilin subfamily 3 member A3)
- GIMAP6 (GTPase, IMAP family member 6)
- TDRD12 (tudor domain containing 12)
- SSX3 (SSX family member 3)
- CDH8 (cadherin 8)
- AFDN (afadin, adherens junction formation factor)
- CSHL1 (chorionic somatomammotropin hormone like 1)
- PBOV1 (prostate and breast cancer overexpressed 1)
- PAX8 (paired box 8)
- PTGER3 (prostaglandin E receptor 3)
- CD52 (CD52 molecule)
- PRB3 (proline rich protein BstNI subfamily 3)
- KCNMA1 (potassium calcium-activated channel subfamily M alpha 1)
- BDKRB2 (bradykinin receptor B2)
- EGR4 (early growth response 4)
- NPY (neuropeptide Y)
- MGAM (maltase-glucoamylase)
- PPP1R9A (protein phosphatase 1 regulatory subunit 9A)
- MTMR7 (myotubularin related protein 7)
- FBXO40 (F-box protein 40)
- EFR3B (EFR3 homolog B)
- SGCD (sarcoglycan delta)
- HOXD10 (homeobox D10)
- IL18 (interleukin 18)
- FLJ11292
- CYBB (cytochrome b-245 beta chain)
- DPYS (dihydropyrimidinase)
- PTN (pleiotrophin)
- KYNU (kynureninase)
- RCN3 (reticulocalbin 3)
- GABRA2 (gamma-aminobutyric acid type A receptor subunit alpha2)
- SPOCK3 (SPARC (osteonectin), cwcv and kazal like domains proteoglycan 3)
- LIME1 (Lck interacting transmembrane adaptor 1)

Decreased expression (97):
- ACTR8 (actin related protein 8)
- RALGPS2 (Ral GEF with PH domain and SH3 binding motif 2)
- COCH (cochlin)
- AGPAT3 (1-acylglycerol-3-phosphate O-acyltransferase 3)
- TOP6BL (TOP6B like initiator of meiotic double strand breaks)
- CST6 (cystatin E/M)
- GNA13 (G protein subunit alpha 13)
- TNKS2 (tankyrase 2)
- ZNF205 (zinc finger protein 205)
- CD82 (CD82 molecule)
- DGAT1 (diacylglycerol O-acyltransferase 1)
- ZNF606 (zinc finger protein 606)
- H1-4 (H1.4 linker histone, cluster member)
- RNF31 (ring finger protein 31)
- RAB3D (RAB3D, member RAS oncogene family)
- BBC3 (BCL2 binding component 3)
- FAM131A (family with sequence similarity 131 member A)
- GPR157 (G protein-coupled receptor 157)
- RBM23 (RNA binding motif protein 23)
- INPP5J (inositol polyphosphate-5-phosphatase J)
- LZTS3 (leucine zipper tumor suppressor family member 3)
- DOCK4 (dedicator of cytokinesis 4)
- LINC03124 (long independently transcribed non-coding RNA 3124)
- GPATCH2L (G-patch domain containing 2 like)
- ANKFY1 (ankyrin repeat and FYVE domain containing 1)
- VASH2 (vasohibin 2)
- SMG1 (SMG1 nonsense mediated mRNA decay associated PI3K related kinase)
- IKZF5 (IKAROS family zinc finger 5)
- SLC26A2 (solute carrier family 26 member 2)
- TMPRSS3 (transmembrane serine protease 3)
- MICOS10P1 (MICOS10 pseudogene 1)
- PMCH (pro-melanin concentrating hormone)
- PREX2 (phosphatidylinositol-3,4,5-trisphosphate dependent Rac exchange factor 2)
- MTNAP1 (mitochondrial nucleoid associated protein 1)
- GTF2I (general transcription factor IIi)
- LSM14B (LSM family member 14B)
- MGC12488
- ZNF428 (zinc finger protein 428)
- HERC5 (HECT and RLD domain containing E3 ubiquitin protein ligase 5)
- PCDHA6 (protocadherin alpha 6)
- RNF208 (ring finger protein 208)
- FAM110B (family with sequence similarity 110 member B)
- PLEKHA2 (pleckstrin homology domain containing A2)
- C1orf21 (chromosome 1 open reading frame 21)
- TMEM242 (transmembrane protein 242)
- CCDC6 (coiled-coil domain containing 6)
- GUSBP3 (GUSB pseudogene 3)
- EHMT1 (euchromatic histone lysine methyltransferase 1)
- ARMC6 (armadillo repeat containing 6)
- FKBP5 (FKBP prolyl isomerase 5)
- SCYL2 (SCY1 like pseudokinase 2)
- ZNF480 (zinc finger protein 480)
- IL17RA (interleukin 17 receptor A)
- ZNF423 (zinc finger protein 423)
- LY6G6C (lymphocyte antigen 6 family member G6C)
- RPL23AP32 (ribosomal protein L23a pseudogene 32)
- MRPL44 (mitochondrial ribosomal protein L44)
- BAX (BCL2 associated X, apoptosis regulator)
- SCRN3 (secernin 3)
- GBP2 (guanylate binding protein 2)
- FRS2 (fibroblast growth factor receptor substrate 2)
- CAMK1 (calcium/calmodulin dependent protein kinase I)
- IFI6 (interferon alpha inducible protein 6)
- PARD6A (par-6 family cell polarity regulator alpha)
- HMOX1 (heme oxygenase 1)
- ECH1 (enoyl-CoA hydratase 1)
- EIF2S3 (eukaryotic translation initiation factor 2 subunit gamma)
- KPNA5 (karyopherin subunit alpha 5)
- HIRA (histone cell cycle regulator)
- NEAT1 (nuclear paraspeckle assembly transcript 1)
- PSKH1 (protein serine kinase H1)
- ANKZF1 (ankyrin repeat and zinc finger peptidyl tRNA hydrolase 1)
- PIP5K1A (phosphatidylinositol-4-phosphate 5-kinase type 1 alpha)
- CERT1 (ceramide transporter 1)
- ATP8B2 (ATPase phospholipid transporting 8B2)
- CACNA1H (calcium voltage-gated channel subunit alpha1 H)
- AMT (aminomethyltransferase)
- CLCN6 (Cl-/H+ antiporter 6)
- R3HCC1L (R3H domain and coiled-coil containing 1 like)
- PSENEN (presenilin enhancer, gamma-secretase subunit)
- LIN7A (lin-7 cell polarity scaffold A)
- THRAP3 (thyroid hormone receptor associated protein 3)
- SMARCD3 (SWI/SNF related BAF chromatin remodeling complex subunit D3)
- ZNF804A (zinc finger protein 804A)
- AP4M1 (adaptor related protein complex 4 subunit mu 1)
- PTPN14 (protein tyrosine phosphatase non-receptor type 14)
- STIM1 (stromal interaction molecule 1)
- B9D2 (B9 domain containing 2)
- AP1S1 (adaptor related protein complex 1 subunit sigma 1)
- CWF19L1 (CWF19 like cell cycle control factor 1)
- RPUSD2 (RNA pseudouridine synthase domain containing 2)
- FNTB (farnesyltransferase, CAAX box, subunit beta)
- TRIM25 (tripartite motif containing 25)
- DBF4B (DBF4B-CDC7 kinase regulatory subunit)
- DYSF (dysferlin)
- PUS7L (pseudouridine synthase 7 like)
- ENTPD7 (ectonucleoside triphosphate diphosphohydrolase 7)
